Protective Oleic Angiotensin Ii-Induced GSE114116 1
Mus musculus, Enrichr library RNAseq Automatic GEO Signatures Mouse

Study: GSE114116
Set type: genes differentially expressed between conditions of a GEO RNA-seq study

Up-regulated or higher (250):
Igf2bp2, Plekha4, Il13ra1, Sparc, Sulf1, Pi16, Rufy4, Panx1, Rnf115, Qsox1, Gab2, Enah, Cthrc1, Emilin1, Igfbp7, Tcn2, Adamtsl2, Loxl1, Fcgr4, Ahnak2, Sap30, Fzd1, Fam177a2, Ncf4, Rasgef1a,
Gpr65, Serpinb1c, Cdc20, Tmem119, Fcgr3, Bgn, Tmem198b, Celf2, Ankrd2, Ctsz, Fbn1, Crlf1, Col4a2, Ccdc68, Sec61a1, Srpx2, Ankrd1, Gtse1, Gm14226, Depdc1a, Ccl9, Mmp2, Gm11427, Dclk3, Gpd1,
Ngef, Prnp, Ifngr1, Ptgis, Ckap2l, Syt12, C1qc, Adamts2, Fhad1, Tgm2, Pamr1, Fcgr2b, Sdc1, Fhl1, Serpina3n, Dok1, Col1a2, Mastl, Emp1, Rab15, Gpr176, Loxl2, Hcls1, Dap, Pla1a,
Capg, Col8a1, C1qtnf6, Clec4n, Cilp, Ccna2, Arhgap11a, Ccnb1, Ptprc, Cela1, Nlrc3, Mmp14, Pthlh, Scn1b, Hbegf, Frem1, Upp1, Thbs4, Ackr4, Ccl5, Apbb1ip, Ptgfrn, Col1a1, Uck2, Fstl3,
Txndc5, Mis18bp1, Mgp, Nrbf2, Adh1, Chodl, Col16a1, Lox, Pfkp, Srpx, Slc7a8, Marchf1, Cers6, Rnf149, Slc18a1, Spp1, Ldaf1, Trim59, Tlr13, Ssc5d, Timp1, Col12a1, Tnc, Tmem45a, Mfap5,
Xirp2, Begain, Mib1, C1qb, Col3a1, Plac8, Pla2g4a, Cd33, Inpp5d, Svep1, Ms4a6c, Myl1, Fxyd5, Dio2, Fn1, Scx, Greb1, Cdc25b, Htra4, Fkbp11, Plekho1, Des, Tyw5, Tsku, Atp8a2,
Cdkn3, Lhfpl2, Frzb, Lman1l, Lrp1, LHFP, Zbp1, Syk, Ppic, Fetub, Cysltr1, Cldn15, Milr1, Etv4, Pif1, Slc1a3, Col5a2, Serpinf1, Pmepa1, H2-Eb1, Axl, Dbn1, Racgap1, Fibin, Gnao1,
Ctsk, Ect2, Tbx15, Col4a1, Pmp22, Slc41a2, Nbl1, Col8a2, Fndc3b, Ctss, Enpp1, Ms4a4a, Chd9, C1qa, Spi1, Vcan, Bcl2a1b, Cd300c2, Coro2a, Msrb1, Adamts8, Clec7a, Fstl1, Itgbl1, Ttc9,
Gpc6, Pla2g7, Igha, Tmem50a, Chpf, Acta1, Gpx7, Mpeg1, Ms4a6d, Aspm, Postn, Ccdc80, Laptm5, Mfap4, Phlda3, Ptk2b, Otulin, Cygb, Plk4, Itgb5, Baiap2, Kif1a, Clec9a, Ucp2, Zbtb7c,
Anxa1, Arpc1b, Uchl1, Tnmd, Fkbp14, Grn, Nucb2, Nusap1, Ccl8, Cd74, Efhd2, Cnksr1, Col14a1, Sod3, Golm1, Hspb7, Cd163, Fbln2, Rcan1, Cystm1, Pcolce, Cd38, Clip3, Ltbp2, Aldh1a2

Down-regulated or lower (250):
Gm10644 Pxmp2 Acaa2 Rdm1 Scn4a Fbxw7 Rab3a Cyp3a13 Bckdhb Pitpnm3 Timd4 Entpd5 Neo1 Plxnb3 Slc36a2 Snai3 Lrrc15 Cnga3 Klhl32 Pm20d1 Cluh Lonrf2 Stum Epha4 Ccbe1
Dglucy Gcat Akt2 Podxl2 Sptbn4 Zfp488 Blcap Strit1 Clcn1 Ybx2 Plscr5 Kcnip2 Them6 Rnft2 Ahrr Gm7889 Epb41l4a RP24-156K15.2 Vldlr Mogat2 Npffr1 Tmem72 Crybb1 Cmtm8 Amy1
Lrp2bp Gria2 Gramd4 Cers4 Ppargc1b Abcc8 Misp3 Pgap4 Ky Rtn2 Scn10a Gm10382 Lrrc4b Tbc1d10c Lzts1 Plxnb1 Cfap61 Slc6a17 Dut Ttc12 Camk2a Opn4 Rtn4r Ppp1r3b Dnase1
Extl1 Lsamp Sned1 Med12l Rims4 Whrn Pcp4 Tlcd4 Has3 Hhatl Gfra4 Auts2 Ces1d Hrc Cacng6 Dis3l Gkn3 Prdm16 Vwa7 Irx2 Tmod4 Rap1gap Syt7 Gm31520 Gm5069
Arhgef17 Cacna1s Tnni3 Rap1gap2 Kcnv2 Nkapl Fbp2 Tceal3 Rgs7bp Naa40 Cadm4 Gprasp1 Gm28925 Macrod1 Slc4a3 Sox10 Dnajc4 Slitrk6 Tmprss13 Tmem245 Frmpd3 Acy1 Fancc Ankrd6 Gon4l
Rbmx Clvs1 Magi3 Il15 Apbb1 Grcc10 Abca12 Rnf207 Slc22a23 Egfl6 Klhl23 Lrrtm3 Prokr2 Rps6ka2 Dusp18 Tmem74b Slc9a2 Mas1 Ogfod3 Zfp523 Crip2 Efna2 Ldhd Anks1 Dnaaf3
Ptprz1 Nckap5 Gm44821 Zfp346 Fam174b Rgs6 Lgi1 Ipo13 Wif1 Pink1 Col6a6 Ttll1 Adgrl3 Armh4 Aldob Entpd6 Fos Pgcka1 Rbfox1 Plk5 Gm14267 Polr1a Colq Kif6 Spag4
Ric8b Tnfaip8 Ntf3 Rgs16 A530016L24Rik Sec14l5 Slc35f1 Adra1b Itgb6 Asb14 Pkdrej Clasp1 Ppp2r2c Foxo6 Rapsn Ift81 Cenpf Atf7ip Prss55 Syt3 Shisa6 Kcnn2 Tcea3 Pdzrn4 Hs3st4
Sec31b Synj2 Fndc5 Rbm20 Hopx 1700003E16Rik Plp1 Abtb3 Plekhb1 Gal3st2c Ppp1r26 Adi1 Hmgxb3 Apba2 Xlr3a Kcna6 Sun3 Gstk1 Dusp1 Coq8a Egflam Trappc9 Mpped2 Ppp1r9a Lingo3
Ech1 Jun Ano10 Scin Plekha5 Slco5a1 Pla2g5 Reep5 Stard7 Egr1 Helt Dip2c Cmss1 Mrgprh Spta1 Stat5b Crhr2 Adam11 Amigo1 Trim7 Gcdh Pfkfb1 5830417I10Rik Penk Tnni3k
